Gene list: Brivudine_NCI-H1792
Species: Homo sapiens
Database: Harmonizome dataset Tahoe Therapeutics Tahoe 100M Perturbation Atlas
Description: Brivudine perturbation in NCI-H1792 cell line (Tahoe Therapeutics)
Set type: drug perturbation
Association: gene-drug perturbation associations by differential expression of gene following drug perturbation
Measurement: gene expression by RNA-seq

Increased expression (100):
- AKAP12 (A-kinase anchoring protein 12)
- NAV2 (neuron navigator 2)
- EFNA5 (ephrin A5)
- GPRC5A (G protein-coupled receptor class C group 5 member A)
- GBE1 (1,4-alpha-glucan branching enzyme 1)
- HIVEP2 (HIVEP zinc finger 2)
- RBMS3 (RNA binding motif single stranded interacting protein 3)
- VEGFA (vascular endothelial growth factor A)
- PRELID2 (PRELI domain containing 2)
- FNDC3B (fibronectin type III domain containing 3B)
- ABTB2 (ankyrin repeat and BTB domain containing 2)
- ANGPTL4 (angiopoietin like 4)
- EEF1A1 (eukaryotic translation elongation factor 1 alpha 1)
- PPP1R15A (protein phosphatase 1 regulatory subunit 15A)
- FAM20C (FAM20C golgi associated secretory pathway kinase)
- ENO1 (enolase 1)
- ASPH (aspartate beta-hydroxylase)
- NAP1L1 (nucleosome assembly protein 1 like 1)
- RAD51B (RAD51 paralog B)
- SIPA1L1 (signal induced proliferation associated 1 like 1)
- EGFR (epidermal growth factor receptor)
- LRRC49 (leucine rich repeat containing 49)
- INTS6 (integrator complex subunit 6)
- SMAD3 (SMAD family member 3)
- RPL4 (ribosomal protein L4)
- DCBLD2 (discoidin, CUB and LCCL domain containing 2)
- TMTC2 (transmembrane O-mannosyltransferase targeting cadherins 2)
- GNGT1 (G protein subunit gamma transducin 1)
- PPFIBP1 (PPFIB scaffold protein 1)
- SOD2 (superoxide dismutase 2)
- GPC6 (glypican 6)
- TFPI (tissue factor pathway inhibitor)
- FBXL13 (F-box and leucine rich repeat protein 13)
- HSP90AB1 (heat shock protein 90 alpha family class B member 1)
- OS9 (OS9 endoplasmic reticulum lectin)
- ASCC3 (activating signal cointegrator 1 complex subunit 3)
- CCSER1 (coiled-coil serine rich protein 1)
- MAGI2 (membrane associated guanylate kinase, WW and PDZ domain containing 2)
- EEF2 (eukaryotic translation elongation factor 2)
- HSP90AA1 (heat shock protein 90 alpha family class A member 1)
- APLP2 (amyloid beta precursor like protein 2)
- GALNT18 (polypeptide N-acetylgalactosaminyltransferase 18)
- RPL3 (ribosomal protein L3)
- DOCK5 (dedicator of cytokinesis 5)
- LDHA (lactate dehydrogenase A)
- ITPR2 (inositol 1,4,5-trisphosphate receptor type 2)
- MCL1 (MCL1 apoptosis regulator, BCL2 family member)
- RFFL (ring finger and FYVE like domain containing E3 ubiquitin protein ligase)
- DSCAM (DS cell adhesion molecule)
- HDAC9 (histone deacetylase 9)
- ZNF638 (zinc finger protein 638)
- MYH9 (myosin heavy chain 9)
- BACE2 (beta-secretase 2)
- RARB (retinoic acid receptor beta)
- HNRNPA2B1 (heterogeneous nuclear ribonucleoprotein A2/B1)
- RUNX1 (RUNX family transcription factor 1)
- PDGFA (platelet derived growth factor subunit A)
- ANKRD36 (ankyrin repeat domain 36)
- MYOF (myoferlin)
- KIAA1217 (KIAA1217)
- RPL37 (ribosomal protein L37)
- EIF2AK2 (eukaryotic translation initiation factor 2 alpha kinase 2)
- RPS12 (ribosomal protein S12)
- KCNMA1 (potassium calcium-activated channel subfamily M alpha 1)
- ECE1 (endothelin converting enzyme 1)
- RPS3 (ribosomal protein S3)
- ADAMTS16 (ADAM metallopeptidase with thrombospondin type 1 motif 16)
- DYNC1H1 (dynein cytoplasmic 1 heavy chain 1)
- CANX (calnexin)
- ATXN1 (ataxin 1)
- PARP14 (poly(ADP-ribose) polymerase family member 14)
- MAML3 (mastermind like transcriptional coactivator 3)
- CDCP1 (CUB domain containing protein 1)
- RPS17 (ribosomal protein S17)
- NFKBIA (NFKB inhibitor alpha)
- IMMP2L (inner mitochondrial membrane peptidase subunit 2)
- HSPA8 (heat shock protein family A (Hsp70) member 8)
- PTPRB (protein tyrosine phosphatase receptor type B)
- LOXL2 (lysyl oxidase like 2)
- ADAMTS14 (ADAM metallopeptidase with thrombospondin type 1 motif 14)
- CEP250 (centrosomal protein 250)
- SEPTIN9 (septin 9)
- UBC (ubiquitin C)
- LRMDA (leucine rich melanocyte differentiation associated)
- HNRNPA1 (heterogeneous nuclear ribonucleoprotein A1)
- SLC6A6 (solute carrier family 6 member 6)
- FRMD4A (FERM domain containing 4A)
- TAS2R14 (taste 2 receptor member 14)
- SQSTM1 (sequestosome 1)
- BPTF (bromodomain PHD finger transcription factor)
- NBAS (NBAS subunit of NRZ tethering complex)
- RPS8 (ribosomal protein S8)
- LGALS12 (galectin 12)
- GOLGB1 (golgin B1)
- MYC (MYC proto-oncogene, bHLH transcription factor)
- SAMD4A (sterile alpha motif domain containing 4A)
- SKAP2 (src kinase associated phosphoprotein 2)
- DDX5 (DEAD-box helicase 5)
- RPL23 (ribosomal protein L23)
- ZSWIM6 (zinc finger SWIM-type containing 6)

Decreased expression (100):
- FN1 (fibronectin 1)
- GAPDH (glyceraldehyde-3-phosphate dehydrogenase)
- GLCCI1 (glucocorticoid induced 1)
- TMSB10 (thymosin beta 10)
- DPYD (dihydropyrimidine dehydrogenase)
- IGFBP3 (insulin like growth factor binding protein 3)
- FTL (ferritin light chain)
- PSD3 (pleckstrin and Sec7 domain containing 3)
- RICTOR (RPTOR independent companion of MTOR complex 2)
- ITPR1 (inositol 1,4,5-trisphosphate receptor type 1)
- CD55 (CD55 molecule (Cromer blood group))
- RBPJ (recombination signal binding protein for immunoglobulin kappa J region)
- KDM2A (lysine demethylase 2A)
- PTPN12 (protein tyrosine phosphatase non-receptor type 12)
- SCD (stearoyl-CoA desaturase)
- ERO1A (endoplasmic reticulum oxidoreductase 1 alpha)
- HMGA2 (high mobility group AT-hook 2)
- SERPINE2 (serpin family E member 2)
- OXSR1 (oxidative stress responsive kinase 1)
- AKAP13 (A-kinase anchoring protein 13)
- TFPI2 (tissue factor pathway inhibitor 2)
- NRG1 (neuregulin 1)
- SYT1 (synaptotagmin 1)
- MEF2A (myocyte enhancer factor 2A)
- PRR16 (proline rich 16)
- PTMA (prothymosin alpha)
- ABCA1 (ATP binding cassette subfamily A member 1)
- NAMPT (nicotinamide phosphoribosyltransferase)
- STC1 (stanniocalcin 1)
- MAP1B (microtubule associated protein 1B)
- RAI14 (retinoic acid induced 14)
- VRK2 (VRK serine/threonine kinase 2)
- PARD3 (par-3 family cell polarity regulator)
- SEMA3A (semaphorin 3A)
- WSB1 (WD repeat and SOCS box containing 1)
- ELL2 (elongation factor for RNA polymerase II 2)
- ARIH1 (ariadne RBR E3 ubiquitin protein ligase 1)
- LOX (lysyl oxidase)
- TRPS1 (transcriptional repressor GATA binding 1)
- S100A6 (S100 calcium binding protein A6)
- SRGAP1 (SLIT-ROBO Rho GTPase activating protein 1)
- TIMP1 (TIMP metallopeptidase inhibitor 1)
- ZEB2 (zinc finger E-box binding homeobox 2)
- NTN4 (netrin 4)
- RASSF8 (Ras association domain family member 8)
- RNF24 (ring finger protein 24)
- JMJD1C (jumonji domain containing 1C)
- FTH1 (ferritin heavy chain 1)
- SYAP1 (synapse associated protein 1)
- NRP1 (neuropilin 1)
- ANKRD28 (ankyrin repeat domain 28)
- SPRED2 (sprouty related EVH1 domain containing 2)
- MKLN1 (muskelin 1)
- LTBP1 (latent transforming growth factor beta binding protein 1)
- DNAJC1 (DnaJ heat shock protein family (Hsp40) member C1)
- SETD5 (SET domain containing 5)
- RBM39 (RNA binding motif protein 39)
- ANK3 (ankyrin 3)
- P4HB (prolyl 4-hydroxylase subunit beta)
- RAB1A (RAB1A, member RAS oncogene family)
- USP3 (ubiquitin specific peptidase 3)
- HILPDA (hypoxia inducible lipid droplet associated)
- VIM (vimentin)
- OSMR (oncostatin M receptor)
- RIOK3 (RIO kinase 3)
- CCDC88A (coiled-coil and HOOK domain protein 88A)
- SPAG9 (sperm associated antigen 9)
- CAMK1D (calcium/calmodulin dependent protein kinase ID)
- NPEPPS (aminopeptidase puromycin sensitive)
- CLMP (CXADR like cell adhesion molecule)
- APBB2 (amyloid beta precursor protein binding family B member 2)
- BASP1 (brain abundant membrane attached signal protein 1)
- ARHGAP5 (Rho GTPase activating protein 5)
- FBN1 (fibrillin 1)
- PRRX1 (paired related homeobox 1)
- RALA (RAS like proto-oncogene A)
- ABCA6 (ATP binding cassette subfamily A member 6)
- TMEM131 (transmembrane protein 131)
- BMPR2 (bone morphogenetic protein receptor type 2)
- CDK14 (cyclin dependent kinase 14)
- MECOM (MDS1 and EVI1 complex locus)
- SNX9 (sorting nexin 9)
- GNB1 (G protein subunit beta 1)
- MTSS1 (MTSS I-BAR domain containing 1)
- MAP1LC3B (microtubule associated protein 1 light chain 3 beta)
- UBE2H (ubiquitin conjugating enzyme E2 H)
- CSGALNACT1 (chondroitin sulfate N-acetylgalactosaminyltransferase 1)
- WAC (WW domain containing adaptor with coiled-coil)
- NAV3 (neuron navigator 3)
- RASAL2 (RAS protein activator like 2)
- FBXO11 (F-box protein 11)
- BMERB1 (bMERB domain containing 1)
- UBA6 (ubiquitin like modifier activating enzyme 6)
- LOC102724023 (glutamine amidotransferase class 1 domain containing 3B)
- TPST1 (tyrosylprotein sulfotransferase 1)
- ITGB3 (integrin subunit beta 3)
- JARID2 (jumonji and AT-rich interaction domain containing 2)
- MAP3K2 (mitogen-activated protein kinase kinase kinase 2)
- SSBP2 (single stranded DNA binding protein 2)
- PFN1 (profilin 1)
